Gene list: Genes Down-Regulated In R6/1 Poor Vs R6/1 Good GSE135057
Species: Mus musculus
Database: Enrichr library HDSigDB Mouse 2021
Study: GSE135057
Set type: gene signatures collected for Huntington's disease research
Resource: https://www.hdinhd.org/

Genes (74):
Ablim2, Acta2, Adora2a, Arhgdib, Arpp21, Cacna2d3, Cd4, Cox5b, Cpne5, Cttnbp2, Cxcl12, Drd1, Drd2, Dtnb, Elmod1, Foxp1, Fras1, Gabrd, Gnal, Gng7, Gpr88, Kcna4, Kcnh4, Krt10, Lamp5,
Lca5, Lig3, Lpl, Map6d1, Meis2, Ndrg4, Neat1, Nexn, Onecut2, Pcp4, Pcp4l1, Pcsk7, Pde10a, Pde1b, Pde7b, Pdgfrb, Pdyn, Penk, Plekha5, Plppr1, Plxnd1, Ppp1r1b, Ppp1r7, Rarb, Rasgef1b,
Rasgrp2, Rgs20, Rpl23a, Rpl31, Rragd, Rxrg, Scn4b, Scube3, Serpina9, Shkbp1, Slc22a23, Slc25a37, Stk26, Stx6, Stxbp2, Syndig1l, Syt6, Tac1, Tbc1d8, Tgfa, Vtn, Ypel2, Zfp82, Zswim6
